Organism: Homo sapiens
Source: CM4AI KOLF21J CRISPRi Gene Perturbation Atlas, Harmonizome

Up-regulated genes (275):
A2ML1, ACSS1, ADAM10, ADGRA2, ADGRG6, ADRA2A, AGFG2, AGT, AIFM3, ALG10, ALK, ALKAL1, ALKBH6, APOBEC3F, ARHGAP35, ARL9, ASB2, ATG9A, ATP1A1, ATP6V1G2, AZU1, B3GNT9, BBOF1, BCAN, BCL2L10,
BEST2, BHMT, BLOC1S3, BORCS6, C12orf42, C16orf54, C1orf167, CACNB3, CAMK2B, CATSPERB, CAV2, CCDC172, CD1D, CD38, CD5, CD79B, CD8B, CDH1, CDHR2, CELA2A, CEP152, CFAP90, CHD5, CHST1, CLEC4A,
CLVS2, CMKLR1, CMKLR2, CMTM2, CNNM3, COL6A6, COL8A2, CPB2, CPEB4, CPO, CRACDL, CRYGB, CUBN, CX3CL1, CYP11A1, CYP46A1, DDIT3, DDX18, DEF6, DEGS2, DGKQ, DHX57, DNAI4, DPH1, DPPA3,
DPRX, DUSP13B, DUSP8, DYNC1H1, DYNC1LI1, ECE2, EFCAB3, EFCAB9, EIF2S3B, ENTPD3, EPAS1, ETFBKMT, EXD1, EXTL1, EZH2, FAM131C, FAM209B, FAM222A, FAM90A1, FAM9B, FBXO32, FBXO48, FETUB, FIS1, FLNA,
FRMPD1, FUT2, G6PC2, GABRR1, GALNT15, GALNT4, GHRL, GIP, GJA4, GLB1L, GLDN, GLI1, GPA33, GPR107, GPRC6A, GSTM4, HAUS1, HBZ, HMX2, HNRNPA2B1, HPRT1, HTR3E, IDUA, IKZF3, IKZF5,
IL15, IL23A, INHBA, INPP4B, IRF2BPL, IZUMO2, KCNJ14, KCNK2, KCNS1, KDM4D, KDM6B, KIF2C, KLF5, KLKB1, KRT86, KRTDAP, LDHAL6A, LECT2, LGR5, LIN28A, LMO4, LMX1B, LOC112694756, LOC122526780, LPAR5,
LPAR6, LPIN1, LRP3, LRRK2, LRRTM1, LRSAM1, LSMEM2, LTBP2, LTC4S, MAGOHB, MAN1C1, MANF, MAP3K10, MARVELD1, MAU2, MESP2, MGAM, MIA, MIXL1, MRGPRF, MROH9, MUC19, MUC6, MYOT, NANOS2,
NCCRP1, NEK2, NEURL2, NFATC2, NOXO1, NPIPB7, NPW, NPY5R, NRIP3, NTSR1, NUDT2, NUTM1, OPLAH, P2RX3, PABPC1L2B, PCDHA13, PCSK1, PDCL2, PDE1A, PDPK1, PHF24, PILRA, PLD6, PMP22, PNMA6F,
PRRT1, PTCH2, PTP4A3, PTPRR, PTRH1, RAB37, RAMP3, RAPSN, RARB, RCSD1, RHBDL2, RHOV, ROPN1L, RORC, RPS6KL1, RTL5, RTN4RL2, RUFY1, RUMY3, SAMD10, SAMD11, SCN1B, SCUBE1, SEMA3C, SEMA7A,
SHBG, SLC11A1, SLC14A2, SLC17A8, SLC24A5, SLC45A1, SLC6A11, SLC9C2, SMARCE1, SMTNL1, SNAI3, SOCS1, SP6, SPA17, SPATS2L, SPDYE16, SPG7, SPTBN4, ST8SIA5, STMN2, SULT1A1, SULT1C2, TAL2, TBX20, TGFB1I1,
THEM6, TICAM1, TIE1, TM4SF18, TMEM106A, TMEM191C, TMEM86A, TMEM86B, TNNC1, TPPP, TRAM1L1, TRPA1, UPK3BL2, VMAC, WDR81, XRCC5, ZCCHC24, ZFYVE19, ZNF165, ZNF324, ZNF430, ZNF527, ZNF541, ZNF547, ZNF750

Silenced gene: TSACC
